Organism: Homo sapiens
Source: Enrichr library LINCS L1000 Chem Pert
Set type: genes differentially expressed after treatment with a drug or compound
Resource: https://clue.io/

Up-regulated or higher (43):
BCL6, BHLHE41, C1orf115, C2CD2L, CCL20, CD200, CDH1, CHI3L1, CXCL1, CXCL2, CXCL5, CXCL8, DAXX, DDAH1, DHCR24, DLK1, EFNA1, FXYD6, FZD5, GATM, GCH1, ICAM1, IGKV1-5, IL32, JUND,
MCL1, MMP9, NFKBIA, PLPP3, PRUNE2, RELB, RGS1, SCG2, SCGB1D2, SCGB2A2, SOD2, TFF3, TMT1A, TNFAIP3, TNFAIP6, TSC22D3, VEGFA, ZFP36

Down-regulated or lower (61):
ADRB2, AHNAK2, AKR1B10, AKR1C1, AKR1C2, AKR1C3, ALDH1A3, AMIGO2, AREG, ASPH, ATP2B4, AXL, BICC1, BMP4, CAST, CCND1, CHST15, DKK1, DNAJB1, DUSP6, EIF1AY, EIF5, ELK3, EMP1, ERAP1,
FERMT1, FHL2, FOXC1, GNAI1, HMGA2, HSPA8, JAG1, KAT2B, KCTD12, MAT2A, MET, MYC, NEAT1, NRP1, PDGFRA, PDXK, PEG10, PFN2, PHLDA1, POSTN, PPP3CA, PTGIS, SEMA3C, SERPINB5, SLC16A7,
SLC5A3, SMAD3, STEAP1, STK39, TFAP2A, TGFBI, TLE1, TM4SF1, TMSB15A, TNFAIP8, VGLL4

Gene list: LJP005 MDAMB231 3H-dovitinib-10
